Organism: Homo sapiens
Source: Enrichr library LINCS L1000 Chem Pert
Set type: genes differentially expressed after treatment with a drug or compound
Resource: https://clue.io/

Up-regulated or higher (15):
SORBS3, H2BC8, COCH, ATP6V0E1, MYLK, IGHM, POU3F2, CCNA2, BMP7, HSPH1, CDKN2D, ALG12, ITPR1, AKT1, ARHGEF18

Down-regulated or lower (26):
- COPS8 (COP9 signalosome subunit 8)
- DTNB (dystrobrevin beta)
- UBE3B (ubiquitin protein ligase E3B)
- CASP1 (caspase 1)
- ARHGAP29 (Rho GTPase activating protein 29)
- SPAG7 (sperm associated antigen 7)
- CWH43 (cell wall biogenesis 43 C-terminal homolog)
- HGF (hepatocyte growth factor)
- CHMP6 (charged multivesicular body protein 6)
- TAF4 (TATA-box binding protein associated factor 4)
- MAPK9 (mitogen-activated protein kinase 9)
- NCK2 (NCK adaptor protein 2)
- EXTL1 (exostosin like glycosyltransferase 1)
- CCL18 (C-C motif chemokine ligand 18)
- ATP8B4 (ATPase phospholipid transporting 8B4 (putative))
- TIMM17B (translocase of inner mitochondrial membrane 17B)
- TNIP1 (TNFAIP3 interacting protein 1)
- IRF5 (interferon regulatory factor 5)
- GUCY1A2 (guanylate cyclase 1 soluble subunit alpha 2)
- EED (embryonic ectoderm development)
- ARL1 (ARF like GTPase 1)
- CDC25A (cell division cycle 25A)
- LARP1 (La ribonucleoprotein 1, translational regulator)
- G6PC2 (glucose-6-phosphatase catalytic subunit 2)
- GNPAT (glyceronephosphate O-acyltransferase)
- ADGRE3 (adhesion G protein-coupled receptor E3)

Set: CPC004 VCAP 24H-sirolimus-10.0
